# clobetasol-6835

Organism: Homo sapiens
Source: Harmonizome dataset CMAP Signatures of Differentially Expressed Genes for Small Molecules
Set type: small molecule perturbation
Association: gene-small molecule associations by differential expression of gene following small molecule perturbation
Measurement: gene expression by microarray

Increased expression (99):
ABCA1, ABCG1, ADAM23, AHDC1, AKT2, AMH, AMPH, AP1S1, APOE, APOM, ATF6B, ATOSB, ATP9A, AVP, B3GNT4, BAIAP2, CACNA1H, CALD1, CASP1, CDC14A, CDC42BPB, CSTF2T, CTSZ, CXCL8, CYLD,
DMPK, DUSP4, ELN, ENTPD2, FADS2, FBXL7, FBXW10B, FGF18, FKBP10, FLJ11710, FLJ22184, FLRT2, GGA3, GRIP2, HCFC1, HEXIM1, HYAL3, IHH, KCNMB3, KHSRP, KIAA0319L, KRT33A, LIMK1, LOC399491, LPAR3,
LY6G6C, LZTS1, MALL, MMP15, MTSS2, MYL4, N4BP2L1, NRG2, NTN3, OR7A5, PAOX, PBX2, PDE4DIP, PER1, PLEKHF1, PLEKHG3, POLR2A, PPP3R1, PRDX2, PSD3, RFPL3, RGS14, RNF39, RPL23AP32, RPS4Y1,
RUSC2, SCN2B, SEC23IP, SFRP4, SGK2, SH3BP2, SLC24A3, SLC35E2A, SPAG8, SPEN, SPTBN2, SREBF1, TAF1C, TAPBP, TBX5, TBX6, TPMT, TTLL7, VIPR1, WNT5A, ZC3H3, ZC3H7B, ZNF862, ZZEF1

Decreased expression (98):
ABHD17B, ACTG2, ACTR8, ADPRM, AFF4, ARHGDIG, ARL15, ARPIN, ASPHD1, ATP8B1, BRIP1, BSG, C19orf73, C1orf56, CAMKMT, CCT6B, CHML, CPAP, CPT2, DYRK3, EIF2S3, EIF5A2, EML4, ERCC4, ERN2,
ETAA1, FBXW12, FLCN, GATC, GINS4, GNA13, GPR19, GTF2H3, GTF2I, GUSBP3, H2AC14, HMGB3P1, HNRNPUL2, HP1BP3, HYI, IFT140, IPO8, KCTD20, KLHL25, L2HGDH, LMBR1L, LOC642236, MANEA, MBTD1, MBTPS2,
MCC, MFSD11, MOCS3, MPHOSPH8, NEAT1, NPY5R, OSGEPL1, OSMR, PARD6B, PARG, PCDHB3, PUS7L, RAB8B, RALGPS2, RHOBTB2, RNF146, RNFT1, SAYSD1, SCD5, SGPP1, SLC17A5, SNHG20, SP1, SSR3, STRN,
SUZ12P1, SYTL2, TAF4B, TEP1, THOP1, TIMM50, TOMM22, TRIM5, TRMT2B, WHR1, XPNPEP3, XRCC2, ZBTB6, ZDHHC11, ZNF205, ZNF253, ZNF480, ZNF571, ZNF611, ZNF652, ZNF654, ZNF721, ZNF768
